Gene set: Talc_A-427
Species: Homo sapiens
Database: Harmonizome dataset Tahoe Therapeutics Tahoe 100M Perturbation Atlas
Description: Talc perturbation in A-427 cell line (Tahoe Therapeutics)
Set type: drug perturbation
Association: gene-drug perturbation associations by differential expression of gene following drug perturbation
Measurement: gene expression by RNA-seq

Increased expression (100):
- PDE4D (phosphodiesterase 4D)
- TMSB10 (thymosin beta 10)
- AREG (amphiregulin)
- DCBLD2 (discoidin, CUB and LCCL domain containing 2)
- BIRC2 (baculoviral IAP repeat containing 2)
- RPS12 (ribosomal protein S12)
- NPM1 (nucleophosmin 1)
- VIM (vimentin)
- ACTG1 (actin gamma 1)
- FTL (ferritin light chain)
- MKI67 (marker of proliferation Ki-67)
- MTAP (methylthioadenosine phosphorylase)
- SEMA3A (semaphorin 3A)
- MYL12A (myosin light chain 12A)
- RPS8 (ribosomal protein S8)
- RPL4 (ribosomal protein L4)
- RPL12 (ribosomal protein L12)
- RPS2 (ribosomal protein S2)
- RACK1 (receptor for activated C kinase 1)
- RPLP1 (ribosomal protein lateral stalk subunit P1)
- YAP1 (Yes1 associated transcriptional regulator)
- TAS2R14 (taste 2 receptor member 14)
- RPL37A (ribosomal protein L37a)
- RPL23 (ribosomal protein L23)
- TMEM41B (transmembrane protein 41B)
- EIF1 (eukaryotic translation initiation factor 1)
- ITGB1 (integrin subunit beta 1)
- KLF6 (KLF transcription factor 6)
- RPS19 (ribosomal protein S19)
- VCL (vinculin)
- H1-0 (H1.0 linker histone)
- RPL26 (ribosomal protein L26)
- RPS27A (ribosomal protein S27a)
- RPS3 (ribosomal protein S3)
- YBX3 (Y-box binding protein 3)
- RRM2 (ribonucleotide reductase regulatory subunit M2)
- MYL6 (myosin light chain 6)
- EIF3A (eukaryotic translation initiation factor 3 subunit A)
- CNRIP1 (cannabinoid receptor interacting protein 1)
- PDGFC (platelet derived growth factor C)
- ERBB4 (erb-b2 receptor tyrosine kinase 4)
- HNRNPH1 (heterogeneous nuclear ribonucleoprotein H1)
- CELF2 (CUGBP Elav-like family member 2)
- SQSTM1 (sequestosome 1)
- TPT1 (tumor protein, translationally-controlled 1)
- RPL36 (ribosomal protein L36)
- PSMA7 (proteasome 20S subunit alpha 7)
- LRRTM4 (leucine rich repeat transmembrane neuronal 4)
- EDARADD (EDAR associated via death domain)
- SMC4 (structural maintenance of chromosomes 4)
- MYPN (myopalladin)
- CENPF (centromere protein F)
- NAP1L1 (nucleosome assembly protein 1 like 1)
- RPL19 (ribosomal protein L19)
- RPL37 (ribosomal protein L37)
- NPC1 (NPC intracellular cholesterol transporter 1)
- TOP2A (DNA topoisomerase II alpha)
- RPL11 (ribosomal protein L11)
- NFE2L2 (NFE2 like bZIP transcription factor 2)
- RAD21 (RAD21 cohesin complex component)
- ANKUB1 (ankyrin repeat and ubiquitin domain containing 1)
- ATF4 (activating transcription factor 4)
- RPL18 (ribosomal protein L18)
- ATAD2 (ATPase family AAA domain containing 2)
- RPL6 (ribosomal protein L6)
- RPLP0 (ribosomal protein lateral stalk subunit P0)
- ERRFI1 (ERBB receptor feedback inhibitor 1)
- AHNAK (AHNAK nucleoprotein)
- MYL12B (myosin light chain 12B)
- RPS29 (ribosomal protein S29)
- BCHE (butyrylcholinesterase)
- IQCB1 (IQ motif containing B1)
- RPL7 (ribosomal protein L7)
- ATP5F1E (ATP synthase F1 subunit epsilon)
- IMMT (inner membrane mitochondrial protein)
- RPL34 (ribosomal protein L34)
- FTH1 (ferritin heavy chain 1)
- GASK1B (golgi associated kinase 1B)
- DLC1 (DLC1 Rho GTPase activating protein)
- SCLT1 (sodium channel and clathrin linker 1)
- PDE4B (phosphodiesterase 4B)
- HSPA8 (heat shock protein family A (Hsp70) member 8)
- RASSF8 (Ras association domain family member 8)
- RPL9 (ribosomal protein L9)
- PCNX4 (pecanex 4)
- RSL1D1 (ribosomal L1 domain containing 1)
- SERINC1 (serine incorporator 1)
- ARPC5 (actin related protein 2/3 complex subunit 5)
- CLTC (clathrin heavy chain)
- RPS27 (ribosomal protein S27)
- CAVIN1 (caveolae associated protein 1)
- PTPN11 (protein tyrosine phosphatase non-receptor type 11)
- CALM2 (calmodulin 2)
- MAPK8 (mitogen-activated protein kinase 8)
- WWOX (WW domain containing oxidoreductase)
- RPL13A (ribosomal protein L13a)
- RPLP2 (ribosomal protein lateral stalk subunit P2)
- CSE1L (chromosome segregation 1 like)
- ICE1 (interactor of little elongation complex ELL subunit 1)
- TRMT112 (tRNA methyltransferase activator subunit 11-2)

Decreased expression (100):
SLC2A3 USP34 HSP90AB1 PABPC1 PHLDA1 BIRC6 EHBP1 HERC4 ALDH1A1 SEMA3C SYT1 HSPA9 CARD16 RERE HMGA1 P4HA1 EEF2 LRBA ERO1A DIP2B SCD EGR1 RASAL2 PICALM BPTF
FXR1 DST MED13L SBF2 VDAC1 HSPD1 RHOA DPYD DKK1 KDM2A MGAT4C TBC1D5 SMARCC1 PCBP2 NF1 MMP12 KRR1 SLC38A2 ERC1 UAP1 EIF4G1 ZFAND3 RBPJ FBXO11 TRIO
TAOK1 PLEKHA5 NHSL1 PFN1 GSK3B POTEF PRKCI ZCCHC7 HMGCS1 PACS1 MAP1LC3B PTGES3 SMG1 EIF4G3 REV3L KMT2C SRGAP1 IGF2BP3 FSTL5 GARS1 BCAS3 SPATS2 HSP90AA1 PHF21A SPAG9
CCT6A SBNO1 PLK2 TMEM135 TXNRD1 NFAT5 ZNF292 CPOX WNK1 TSPAN5 ASXL2 FAM168A CCT4 VPS8 NCOR1 CCN2 NECTIN3 MAP4 FRYL TANC2 VMP1 KMT2E MBNL1 SPDYA PRR16
